CPC017 SKB 24H-digitoxin-10.0
Homo sapiens, Enrichr library LINCS L1000 Chem Pert

Set type: genes differentially expressed after treatment with a drug or compound
Resource: https://clue.io/

Up-regulated or higher (168):
A4GALT, AAK1, ABCF2, ADAMTS8, AGO2, AHNAK, AK2, ALDH3A2, ANGPTL2, ANKRD36BP2, ANXA11, ANXA2P1, ANXA2P2, AOC4P, AOX1, APMAP, APOO, AQP1, ARG2, ARHGAP28, ARHGAP33, ARHGDIA, ASMT, ATP5F1D, ATP5PF,
AZGP1P1, BRCA2, BTN2A2, C11orf71, C6orf62, CA6, CACNA1D, CASP6, CBX3, CCDC59, CCND2, CCND3, CD86, CD8B, CDC14B, CDK4, CEP104, CEP72, CHMP6, CISD1, CLN5, CNMD, CS, CUL4A, CUL4B,
CYP2R1, DAG1, DBI, DCAF11, DEPTOR, DICER1, DKK3, DNAI2, DNAJC24, DNTTIP2, DRAM1, DSN1, DTNA, DTNB, DYSF, EDEM3, EIF4B, ELAVL1, ELF5, EN1, ENPP1, EPS8, EPS8L1, ERAP1, ERBB3,
FAM174C, FBXL12, FBXO24, FN1, FSCN1, FUCA1, GABRB2, GALNS, GJB1, GOLGA2, GOSR1, GPR22, H2BC4, HAVCR1, HCG4B, HLA-DRA, HNRNPA3, HOXA11, HTATSF1, HUS1, IGHM, IL1R2, INKA2, IPO4, IREB2,
ITGA2B, ITGB5, ITGB6, ITIH4, JUN, KCNJ12, KCNMA1, KCNS3, KERA, KIF18B, KLHL26, L1CAM, LAMB4, LAX1, LDLRAP1, LIF, LIFR, LIMCH1, LMCD1, LOC220594, LPAL2, LRRC14, LY75, MACF1, MAP3K7,
MAU2, MBNL1, MYOZ2, NABP1, NFE2L2, NOS3, NPAS2, NPBWR2, NREP, OAT, P4HTM, PAIP1, PAPPA2, PLCB3, PLSCR2, PLXNA1, PMP22, PNMA2, PPP2R5A, PTK2B, RAD50, REG1CP, RFX1, SERPINA6, SLC29A1,
SLC35A1, ST6GAL1, ST8SIA3, STK39, SUB1, SUV39H1, TAF1A, TAF6, TANC2, TCP10L3, TJP1, TMEM97, TNPO2, XPNPEP2, XPO7, ZKSCAN5, ZNF287, ZNF329

Down-regulated or lower (129):
- APOC4 (apolipoprotein C4)
- SYNRG (synergin gamma)
- PTPRC (protein tyrosine phosphatase receptor type C)
- RNMT (RNA guanine-7 methyltransferase)
- IFT122 (intraflagellar transport 122)
- DNAH2 (dynein axonemal heavy chain 2)
- FRMPD4 (FERM and PDZ domain containing 4)
- CEBPA (CCAAT enhancer binding protein alpha)
- FAM222B (family with sequence similarity 222 member B)
- CALCRL (calcitonin receptor like receptor)
- EMC9 (ER membrane protein complex subunit 9)
- MAGI1 (membrane associated guanylate kinase, WW and PDZ domain containing 1)
- CRCT1 (cysteine rich C-terminal 1)
- KDSR (3-ketodihydrosphingosine reductase)
- IL6 (interleukin 6)
- OXSM (3-oxoacyl-ACP synthase, mitochondrial)
- AURKA (aurora kinase A)
- ASCL3 (achaete-scute family bHLH transcription factor 3)
- PYCR3 (pyrroline-5-carboxylate reductase 3)
- DNAJC22 (DnaJ heat shock protein family (Hsp40) member C22)
- DMAC2 (distal membrane arm assembly component 2)
- NUP98 (nucleoporin 98 and 96 precursor)
- CTNNA1 (catenin alpha 1)
- CSPG4 (chondroitin sulfate proteoglycan 4)
- SMYD3 (SET and MYND domain containing 3)
- LINC00472 (long independently transcribed non-coding RNA 472)
- FIS1 (fission, mitochondrial 1)
- AKR1A1 (aldo-keto reductase family 1 member A1)
- TP53BP2 (tumor protein p53 binding protein 2)
- GJB5 (gap junction protein beta 5)
- ADCY8 (adenylate cyclase 8)
- TCF3 (transcription factor 3)
- CRYZ (crystallin zeta)
- RETREG2 (reticulophagy regulator family member 2)
- DYNC2LI1 (dynein cytoplasmic 2 light intermediate chain 1)
- CDH6 (cadherin 6)
- ISG20 (interferon stimulated exonuclease gene 20)
- CDKL3 (cyclin dependent kinase like 3)
- JMJD7 (jumonji domain containing 7)
- ISL1 (ISL LIM homeobox 1)
- DYRK2 (dual specificity tyrosine phosphorylation regulated kinase 2)
- KDELR3 (KDEL endoplasmic reticulum protein retention receptor 3)
- FN1 (fibronectin 1)
- CD164 (CD164 molecule)
- H3C3 (H3 clustered histone 3)
- FYN (FYN proto-oncogene, Src family tyrosine kinase)
- NOSIP (nitric oxide synthase interacting protein)
- BCAT2 (branched chain amino acid transaminase 2)
- CEACAM6 (CEA cell adhesion molecule 6)
- BRCA2 (BRCA2 DNA repair associated)
- LLPH (LLP homolog, long-term synaptic facilitation factor)
- RANBP2 (RAN binding protein 2)
- CSTF1 (cleavage stimulation factor subunit 1)
- GFPT1 (glutamine--fructose-6-phosphate transaminase 1)
- ATP5MG (ATP synthase membrane subunit g)
- INPP4B (inositol polyphosphate-4-phosphatase type II B)
- ANK2 (ankyrin 2)
- ACO2 (aconitase 2)
- ABCA2 (ATP binding cassette subfamily A member 2)
- ASGR2 (asialoglycoprotein receptor 2)
- BECN1 (beclin 1)
- HSD17B11 (hydroxysteroid 17-beta dehydrogenase 11)
- ASAP3 (ArfGAP with SH3 domain, ankyrin repeat and PH domain 3)
- CEP97 (centrosomal protein 97)
- EVA1B (eva-1 homolog B)
- ADAM23 (ADAM metallopeptidase domain 23)
- PRMT2IP (PRMT2 interacting protein)
- LAPTM4B (lysosomal protein transmembrane 4 beta)
- ITGB4 (integrin subunit beta 4)
- IGF2R (insulin like growth factor 2 receptor)
- EML3 (EMAP like 3)
- EMC8 (ER membrane protein complex subunit 8)
- RAE1 (ribonucleic acid export 1)
- SOCS2 (suppressor of cytokine signaling 2)
- ARNT2 (aryl hydrocarbon receptor nuclear translocator 2)
- KNL1 (kinetochore scaffold 1)
- FBXL5 (F-box and leucine rich repeat protein 5)
- CEACAM5 (CEA cell adhesion molecule 5)
- SRC (SRC proto-oncogene, non-receptor tyrosine kinase)
- EYA2 (EYA transcriptional coactivator and phosphatase 2)
- CNGB1 (cyclic nucleotide gated channel subunit beta 1)
- CORO1A (coronin 1A)
- EMP1 (epithelial membrane protein 1)
- NCKAP1 (NCK associated protein 1)
- DUSP22 (dual specificity phosphatase 22)
- DAPK1 (death associated protein kinase 1)
- KIT (KIT proto-oncogene, receptor tyrosine kinase)
- FAM120A (family with sequence similarity 120 member A)
- NUP133 (nucleoporin 133)
- ADGRV1 (adhesion G protein-coupled receptor V1)
- CYLD (CYLD lysine 63 deubiquitinase)
- FMO6P (flavin containing dimethylaniline monoxygenase 6, pseudogene)
- HCAR3 (hydroxycarboxylic acid receptor 3)
- RRP8 (ribosomal RNA processing 8)
- TCERG1 (transcription elongation regulator 1)
- CHRNG (cholinergic receptor nicotinic gamma subunit)
- AREG (amphiregulin)
- SHB (SH2 domain containing adaptor protein B)
- MVB12B (multivesicular body subunit 12B)
- ADD2 (adducin 2)
- ARHGAP26 (Rho GTPase activating protein 26)
- ADO (2-aminoethanethiol dioxygenase)
- ATMIN (ATM interactor)
- BID (BH3 interacting domain death agonist)
- BLK (BLK proto-oncogene, Src family tyrosine kinase)
- LHX1 (LIM homeobox 1)
- BICRAL (BICRA like chromatin remodeling complex associated protein)
- CCDC40 (coiled-coil domain 40 molecular ruler complex subunit)
- ALDH6A1 (aldehyde dehydrogenase 6 family member A1)
- COCH (cochlin)
- COX5A (cytochrome c oxidase subunit 5A)
- CUL3 (cullin 3)
- KLK2 (kallikrein related peptidase 2)
- AKR1C1 (aldo-keto reductase family 1 member C1)
- ATP6V0A4 (ATPase H+ transporting V0 subunit a4)
- CADM4 (cell adhesion molecule 4)
- KCNQ3 (potassium voltage-gated channel subfamily Q member 3)
- CTSS (cathepsin S)
- GFI1 (growth factor independent 1 transcriptional repressor)
- GABPB1-IT1 (GABPB1 intronic transcript)
- CD209 (CD209 molecule)
- DDR1 (discoidin domain receptor tyrosine kinase 1)
- HOXC10 (homeobox C10)
- ASF1A (anti-silencing function 1A histone chaperone)
- CSNK2A1 (casein kinase 2 alpha 1)
- CHIC2 (cysteine rich hydrophobic domain 2)
- NPAS2 (neuronal PAS domain protein 2)
- ACSL3 (acyl-CoA synthetase long chain family member 3)
- BIRC3 (baculoviral IAP repeat containing 3)
